LJP007 HT29 24H-SGI-1776-10
Homo sapiens, Enrichr library LINCS L1000 Chem Pert

Set type: genes differentially expressed after treatment with a drug or compound
Resource: https://clue.io/

Up-regulated or higher (188):
AACS, ABCG1, ABHD4, ACBD3, AGR2, AMIGO2, ANKMY2, ANKRD10, APOD, ARFGAP3, ARHGEF2, ARMCX3, ASNS, ATF4, ATP2B1, BCL3, BIRC3, BTG1, BZW2, CALCOCO1, CAPG, CARS1, CASP7, CCNG2, CCPG1,
CD55, CD9, CDK19, CDKN1A, CDKN1C, CFD, CLIC4, COL9A2, CPM, CST3, CTH, CTSA, DCLK1, DDIT3, DDIT4, DDX3Y, DENND5A, DNAJB2, DNAJB9, DNAJC12, DRAM1, EIF2AK3, ELF1, ENO2, ETHE1,
FADS1, FAM50A, FBN2, FCGBP, FEM1C, FOSL2, FOXO4, GCNT3, GFPT1, GLRX, GRB10, GRN, GULP1, H2AC6, HBP1, HECA, HERPUD1, HLA-DQA1, HMGCS1, HOOK2, HSD17B11, HSP90B1, HYOU1, ICAM1, IDH1,
IDO1, IDS, IFRD1, IGBP1, IGF2BP3, IGFBP2, IGKC, IGKV1-5, IGKV4-1, IGL, IGLJ3, IGLV2-23, INSIG1, IRS2, ISG20, KCNK1, KDELR3, KLF4, KLHL21, KLHL24, L1CAM, LAMB3, LAMP1, LCN2, LDLR,
LMO3, MAFF, MAGEA3, MAGEA6, MALT1, MED13, MFAP5, MLPH, MMP7, MT1F, MT1G, MT1X, MT2A, MUC5B, MVP, MXI1, NAV2, NEU1, NFIL3, NFKBIA, NIBAN1, NNMT, NPC2, NUCB2, NUPR1,
OLFM4, PAPSS2, PAX8, PGM3, PHGDH, PLAC8, PLCB1, PLEKHA5, PLPP3, PLS1, PROM1, PRSS23, RABAC1, RAP1GAP, RELB, RETREG1, RHOF, RHOQ, RNF19B, RPS4Y1, RRAGC, SARS1, SCD, SECISBP2L, SEL1L3,
SFN, SFTPB, SGK1, SHMT2, SIDT2, SLC38A1, SLC38A2, SLC7A11, SLIT1, SLPI, SNHG32, SOD2, SOX4, SQSTM1, SSR4, STAT6, STX1A, SYBU, SYNE2, SYT17, TIMP1, TMEM45A, TNIP1, TPP1, TRIM2,
TTC3, TUBA1A, TUFT1, UBXN4, UGDH, VAT1, VCAN, VEGFA, WDR19, WFDC2, WIPI1, WSB1, XBP1

Down-regulated or lower (140):
- DUSP2 (dual specificity phosphatase 2)
- MAP7 (microtubule associated protein 7)
- ADISSP (adipose secreted signaling protein)
- GRWD1 (glutamate rich WD repeat containing 1)
- CDCA4 (cell division cycle associated 4)
- LOXL1 (lysyl oxidase like 1)
- POLE2 (DNA polymerase epsilon 2, accessory subunit)
- EFEMP1 (EGF-like fibulin extracellular matrix protein 1)
- PLK1 (polo like kinase 1)
- NR2F1 (nuclear receptor subfamily 2 group F member 1)
- HAT1 (histone acetyltransferase 1)
- FABP5 (fatty acid binding protein 5)
- CDC45 (cell division cycle 45)
- TIPIN (TIMELESS interacting protein)
- FST (follistatin)
- NME4 (NME/NM23 nucleoside diphosphate kinase 4)
- NES (nestin)
- SEPHS1 (selenophosphate synthetase 1)
- MSH2 (mutS homolog 2)
- TCF4 (transcription factor 4)
- H2BC8 (H2B clustered histone 8)
- ALDH1A3 (aldehyde dehydrogenase 1 family member A3)
- UMPS (uridine monophosphate synthetase)
- MRPL15 (mitochondrial ribosomal protein L15)
- MCM3 (minichromosome maintenance complex component 3)
- AUTS2 (activator of transcription and developmental regulator AUTS2)
- TRIM14 (tripartite motif containing 14)
- RRM2 (ribonucleotide reductase regulatory subunit M2)
- NDUFB6 (NADH:ubiquinone oxidoreductase subunit B6)
- ZWINT (ZW10 interacting kinetochore protein)
- GINS2 (GINS complex subunit 2)
- GINS1 (GINS complex subunit 1)
- ZDHHC6 (zDHHC palmitoyltransferase 6)
- PDLIM1 (PDZ and LIM domain 1)
- ID1 (inhibitor of DNA binding 1)
- RPIA (ribose 5-phosphate isomerase A)
- MCM10 (minichromosome maintenance 10 replication initiation factor)
- BIRC5 (baculoviral IAP repeat containing 5)
- MSH6 (mutS homolog 6)
- ATAD2 (ATPase family AAA domain containing 2)
- UCHL5 (ubiquitin C-terminal hydrolase L5)
- PPAT (phosphoribosyl pyrophosphate amidotransferase)
- POLD2 (DNA polymerase delta 2, accessory subunit)
- EIF1AX (eukaryotic translation initiation factor 1A X-linked)
- ASF1B (anti-silencing function 1B histone chaperone)
- PAICS (phosphoribosylaminoimidazole carboxylase and phosphoribosylaminoimidazolesuccinocarboxamide synthase)
- PBK (PDZ binding kinase)
- STEAP3 (STEAP3 metalloreductase)
- PSIP1 (PC4 and SRSF1 interacting protein 1)
- VRK1 (VRK serine/threonine kinase 1)
- RFC3 (replication factor C subunit 3)
- NUP210 (nucleoporin 210)
- S100A9 (S100 calcium binding protein A9)
- PXMP2 (peroxisomal membrane protein 2)
- PCNA (proliferating cell nuclear antigen)
- DCK (deoxycytidine kinase)
- SUV39H1 (SUV39H1 histone lysine methyltransferase)
- GJA1 (gap junction protein alpha 1)
- MCAM (melanoma cell adhesion molecule)
- HK1 (hexokinase 1)
- CENPU (centromere protein U)
- DLGAP5 (DLG associated protein 5)
- ENPP2 (ectonucleotide pyrophosphatase/phosphodiesterase 2)
- EREG (epiregulin)
- CCNF (cyclin F)
- PCLAF (PCNA clamp associated factor)
- BOP1 (BOP1 ribosomal biogenesis factor)
- CHEK2 (checkpoint kinase 2)
- MAD2L1 (mitotic arrest deficient 2 like 1)
- FEN1 (flap structure-specific endonuclease 1)
- SKP2 (S-phase kinase associated protein 2)
- HPRT1 (hypoxanthine phosphoribosyltransferase 1)
- SORL1 (sortilin related receptor 1)
- SPARC (secreted protein acidic and cysteine rich)
- SNRNP25 (small nuclear ribonucleoprotein U11/U12 subunit 25)
- TPX2 (TPX2 microtubule nucleation factor)
- ID3 (inhibitor of DNA binding 3)
- BPHL (biphenyl hydrolase like)
- AGPAT5 (1-acylglycerol-3-phosphate O-acyltransferase 5)
- IL13RA2 (interleukin 13 receptor subunit alpha 2)
- ANP32A (acidic nuclear phosphoprotein 32 family member A)
- RBP1 (retinol binding protein 1)
- MCM6 (minichromosome maintenance complex component 6)
- TFPI2 (tissue factor pathway inhibitor 2)
- CDKN3 (cyclin dependent kinase inhibitor 3)
- IFRD2 (interferon related developmental regulator 2)
- HES1 (hes family bHLH transcription factor 1)
- SLIRP (SRA stem-loop interacting RNA binding protein)
- DTL (denticleless E3 ubiquitin protein ligase adapter)
- SERPINA6 (serpin family A member 6)
- RFC2 (replication factor C subunit 2)
- RANBP1 (RAN binding protein 1)
- TMEM109 (transmembrane protein 109)
- HMMR (hyaluronan mediated motility receptor)
- KIF20A (kinesin family member 20A)
- ANP32E (acidic nuclear phosphoprotein 32 family member E)
- NCAPG2 (non-SMC condensin II complex subunit G2)
- TACC3 (transforming acidic coiled-coil containing protein 3)
- HBB (hemoglobin subunit beta)
- CCNA2 (cyclin A2)
- WT1 (WT1 transcription factor)
- CDC42 (cell division cycle 42)
- SNRPB (small nuclear ribonucleoprotein polypeptides B and B1)
- RFC4 (replication factor C subunit 4)
- PDSS1 (decaprenyl diphosphate synthase subunit 1)
- TRIP13 (thyroid hormone receptor interactor 13)
- DHFR (dihydrofolate reductase)
- ENG (endoglin)
- BUB1 (BUB1 mitotic checkpoint serine/threonine kinase)
- NME1 (NME/NM23 nucleoside diphosphate kinase 1)
- CDC6 (cell division cycle 6)
- AGT (angiotensinogen)
- CENPA (centromere protein A)
- MCM5 (minichromosome maintenance complex component 5)
- PRPF4 (pre-mRNA splicing tri-snRNP complex factor PRPF4)
- CHEK1 (checkpoint kinase 1)
- SKIC8 (SKI8 subunit of superkiller complex)
- CDC20 (cell division cycle 20)
- SPDL1 (spindle apparatus coiled-coil protein 1)
- KLK6 (kallikrein related peptidase 6)
- CPE (carboxypeptidase E)
- MRTO4 (MRT4 homolog, ribosome maturation factor)
- VRK2 (VRK serine/threonine kinase 2)
- AKAP12 (A-kinase anchoring protein 12)
- SMC2 (structural maintenance of chromosomes 2)
- MELK (maternal embryonic leucine zipper kinase)
- CDK1 (cyclin dependent kinase 1)
- GLIPR1 (GLI pathogenesis related 1)
- UNG (uracil DNA glycosylase)
- LIG1 (DNA ligase 1)
- GPR37 (G protein-coupled receptor 37)
- MCM2 (minichromosome maintenance complex component 2)
- MAL (mal, T cell differentiation protein (MAL blood group))
- CDCA3 (cell division cycle associated 3)
- TK1 (thymidine kinase 1)
- MCM4 (minichromosome maintenance complex component 4)
- MTHFD1 (methylenetetrahydrofolate dehydrogenase, cyclohydrolase and formyltetrahydrofolate synthetase 1)
- GOT2 (glutamic-oxaloacetic transaminase 2)
- RRM1 (ribonucleotide reductase catalytic subunit M1)
- AURKA (aurora kinase A)
